CRCGN017_MCF10A.WT.HP_24H:J22
Homo sapiens, Harmonizome dataset Carcinogenome Chemical Perturbation Carcinogenicity Signatures

pregnenolone 104.17 um perturbation at 24 h in MCF10A.WT.HP (Carcinogenome)

Set type: small molecule perturbation
Association: gene-small molecule perturbation associations by differential expression of gene following small molecule perturbation
Measurement: gene expression by L1000 assay

Increased expression (130):
NANOS3, CDKN1B, PTGS2, WFS1, NNT, MCUR1, DHRS2, PRR15L, OLFML2B, MAPK9, TSC22D1, MPV17L-BMERB1, CBR1, FAF1, AGR2, LIPG, TRAF6, MRPL18, IGF2BP2, DUSP2, MAP7D1, NUCB2, HYAL2, LMO2, MMP14,
FUT8, PRRC1, MAGEB2, GNA15, RASIP1, RPS6KA4, CXCL1, LY75-CD302, MRPS30, ABHD11, DROSHA, IFNAR2, TMEM267, PRPS2, CXCL6, GCLM, MCCC2, SSUH2, CCNO, SERHL2, TRIL, RAP1GDS1, SMYD2, NXT2, WWP1,
LCN2, MRPL58, DOCK6, RPP38, NUS1, MEOX1, PYGB, HMGXB3, LSM14B, GAS2, CLK4, ANPEP, SOCS6, PARL, RNF113A, SPRY1, GOLPH3, GPHN, ITGB8, TBC1D10B, RAB7A, IL2RG, NIPSNAP2, RMND1, TNFAIP1,
KIFBP, MYRIP, SCML1, LTA, CZIB, PELO, HAUS3, NAV3, TASP1, KBTBD2, HSPA2, NDUFB6, RSBN1, FOSL1, NR1D2, VEGFC, PRPSAP1, EGLN1, BNIP2, MLPH, PLEKHB1, HDAC3, H2BC12, SCAF8, ZNF518A,
NAXD, FZD6, FOXJ2, SAE1, TUFM, ZBTB38, SLCO1B3, HIGD1A, ETV4, BCL10, RAB32, NDFIP1, CAB39, NRDC, NDE1, TGFBI, ODAM, RELN, BCAR3, TRIM28, KIAA0232, UQCRQ, IL6ST, SLC41A3, SUPT6H,
MYO5A, FEM1C, PPP2R1A, TCEAL9, SIGIRR

Decreased expression (268):
SLC7A5, SLC35F2, MAPK13, HAT1, YME1L1, MSMO1, TKT, RBM34, NR2F6, DNAJA3, CIAPIN1, WASHC4, GGPS1, XPO7, TLCD3A, ARID4B, CREG1, HLA-DMA, TOMM20, ARHGAP32, ABI1, SCFD1, DYNC1I2, PLEKHA1, MTPAP,
MMADHC, LY6D, WDR91, GALNS, CNIH4, ARHGEF18, BORCS8, EVPL, LSM8, GLTP, TDG, TBCE, LYRM2, NKX2-8, TBL1XR1, GDF7, ALG12, UPF2, LRP3, ABCA7, NR1H3, LTA4H, STAP1, SPATA2L, DIRAS3,
IDI1, PTK6, BTK, PSME3IP1, TBC1D8B, SMIM7, CHRNE, P2RX4, RIGI, HOXC10, DLX6, IL11RA, NAGK, GID8, SPINT2, MCF2, PARP6, SERPING1, ATP6V0A4, CUBN, SSB, HMGCR, ACADL, PMS1, SLC68A1,
IGFLR1, DNAL4, STK38, EIF4ENIF1, KMO, LMBR1L, NLGN1, PHF21A, KHK, HMGN3, MATN2, CYP26B1, TOM1, DEGS1, RAPGEFL1, DDTL, MTA1, FGF17, SMIM5, APBB1IP, HIBCH, ROCK1, CD247, FDX1, DDX25,
RAP1B, PPFIBP2, METTL8, SLC2A11, DBI, CBR4, EIF3H, UBE2V2, INKA2, RARS1, COQ9, B3GNT3, GBP2, PIK3IP1, GCH1, HSD3B2, CASP9, IKZF4, L2HGDH, TMEM140, GLI1, SP140L, CAB39L, TRIM22, ADAM17,
DRD4, HSF2BP, IDH1, CYP51A1, RIMBP2, PDCD10, DTX4, RNF10, SCN5A, TMCC2, ANKRD26, ENDOU, GSTT1, RNF44, GJA8, BAHCC1, VPREB3, SLC6A8, ABHD8, KPNA5, SLC10A2, S100A7, USP2, CES2, GUCY2D,
GALT, ATP10A, RSAD2, EFS, CDH10, TIMP4, KREMEN2, ZHX2, GPR17, ST14, AASS, RBM38, SYNRG, AGMAT, HAAO, SLURP1, CSF3R, LBHD1, PXDNL, MPST, GCHFR, WAC, PDGFD, RPL36AL, TOR1B,
EXOSC10, ECH1, FMO3, EI24, CDIP1, ACSBG2, SEC11A, COL4A3, NCF1, LDHC, ANGPTL7, PLSCR4, SSBP1, LMAN2L, CNGB3, SEH1L, CASP8AP2, ECHDC3, DSC3, LDHD, FHL5, HDHD5, ACBD4, S100A10, EXD3,
VAX2, SCG3, GNPAT, BPHL, ABCG2, TENT5C, JAM2, CSDC2, SLC16A4, TMEM184C, RABL6, CIRSR, FMO1, CPM, FCRLB, BPGM, FBXO17, SMC6, JCAD, UXS1, RNF128, PLA2G3, ALDOB, NPAS1, MAPK12,
ACSL6, PCBP3, DOK4, SLC3A1, BFSP1, CCL18, CLCA4, CHP2, NME3, SSR4, TUBGCP5, GEMIN7, DMBT1, ITGB7, ZBP1, NAALADL1, CX3CL1, TM7SF2, CSRP2, BTNL2, SSH3, VPREB1, CCDC7, MEGF6, SPINT1,
BBIP1, SEC62, CYP2C18, MTCL1, IFIT3, BRINP2, OR7C2, PAX5, CCDC90B, KRT13, SLC25A1, ILF2, NPPB, TNFSF15, UQCR10, POMT1, TNS3, KLRC4-KLRK1
